NVP-BHG712
Homo sapiens, Harmonizome dataset DeepCoverMOA Drug Mechanisms of Action

Link: https://pubchem.ncbi.nlm.nih.gov/compound/16747388
Set type: drug perturbation
Association: gene-small molecule associations by differential expression of gene following small molecule perturbation
Measurement: protein expression by mass spectrometry

High expression (99):
APOB NDFIP1 BDP1 TMEM59 LAPTM4A ITM2B ITM2C NCOA4 FGFBP1 APLP2 LRP10 RNF130 TNFSF9 TMEM248 GINM1 PSAP APOE SPINT2 NDFIP2 APP NBR1 IFNGR1 TAX1BP1 SCD HMGCR
GRN PCSK9 IL10RB INPP5J SLC16A6 TNFRSF21 MAP1LC3B2 TNFRSF1A UGCG B4GALT5 HMGCS1 AREG RNF19A RNF149 TNFRSF10B MFAP3L CLDND1 FDFT1 TTLL4 ALDH3B1 DGCR2 SLC38A2 CALCOCO2 SQSTM1 ELF3
ADGRG1 FGFR1 CRIM1 CLU TACSTD2 SERINC1 PLEKHB2 PTPRS OSMR SERINC5 ACVR1B BMPR1A CTSB SERINC3 IDI1 JAK3 MFAP3 SQLE TNFRSF10D SLC43A2 FGFR4 ERBB3 DIXDC1 UNC5B SEMA3C
MFGE8 TSPAN3 LSS PTPRF MPZL2 TJP3 TPBG IFIT3 PTPRD PRSS23 PLEKHB1 MTMR4 MVK SDC4 TMEM132A CTSV CD63 NEO1 TNKS2 TRIM2 LPIN1 ATP5IF1 RNF13 HMOX1

Low expression (100):
TNS4 DUSP4 FOSL1 CCNB1 FNIP1 MAFF JUNB KIF18B DUOX1 UBE2C CDC20 SUV39H1 CCNA2 MCM10 DEPDC1 CLSPN KIF22 TPX2 CCNA1 MLPH RRM2 BUB1 ARHGAP11A CCNB2 FBXO5
SHROOM1 COL11A1 SACK1D HMMR DUSP5 BUB1B CDC7 CCNF SLBP CDC6 WDR76 ANLN KIF11 CDCA2 PCLAF DUSP6 PLK1 SATB2 GMNN ANKRD20A4P ORC6 CDCA5 PTTG1 NUSAP1 H3C1
SASS6 C5orf34 PSRC1 KIF20B RAD51 CDCA8 AEN AURKA UBE2S PIMREG CENPE CKAP2L CENPF SGO1 GTSE1 TTK DNA2 SPRY4 KIF18A ZFP36L1 CCNE2 AURKB TOP2A SGO2 KIF2C
DTL EXO1 KIFC1 CKAP2 SKP2 SPDL1 MCM8 VCAN MCPH1 STIL CDCA7 RUNX1 ASPM PIM1 ATAD2 CEP152 RNF115 TNFRSF6B TK1 CRCP PPRC1 TRAIP DDX12P SLF2 EHBP1
